Organism: Homo sapiens
Source: Enrichr library RNAseq Automatic GEO Signatures Human
Set type: genes differentially expressed between conditions of a GEO RNA-seq study

Up-regulated or higher (250):
NIFKP4, MAVS, MLXIP, SLC25A17, TTLL3, CIAO3, QTRT2, KLLN, FGF23, RPL36, BLOC1S1, CAMK2B, TTC39C, ZNF891, C5orf63, SIDT2, MLLT3, PPP2R5D, TMEM209, AP2S1, EOMES, GCFC2, MROH7, NUPR1, SCAMP4,
NCALD, NUDT6, PDIA5, LMO4, GATD1, LTBR, PRXL2C, ZNF84, SLC25A45, ANKRD45, RPGRIP1, PHKG2, MED29, CCAR1, CAPZA2, MYO9A, ARHGEF39, CD47, RP11-113I24.1, PXMP4, LRRFIP1P1, HS3ST3B1, PHACTR1, NDUFA3, AIMP2,
GMFB, BRICD5, ASL, EPB41L4A, MPDU1, GTF2IRD2B, CYBRD1, ASAP1, MED16, HSPB1, PDGFA, USP27X, SLCO1A2, SPG7, PLEKHA3, DNMT3A, NDUFB6, PPM1N, C5AR2, SOX11, GPR83, TNRC18, PITX1, EMX2, MAP2K2,
GP1BB, SLC25A48, CD151, THBS1, MACC1, CREB3, CHST5, GPR137C, CMB9-22P13.1, PYCR3, APEH, ZNRD2, IRX3, B4GALT1, RP11-583F2.1, MAP1B, HSPA1B, RAB12, TRIML2, GOLGA6L9, ZNF70, CORT, ALDH7A1, MGMT, ANKRD52,
ZNF644, RILPL1, ABCF2, SRSF4, SLC46A1, CACNA1D, HS3ST1, FBXL8, CCDC122, SENP2, RIN2, HSD17B10, RP11-286N22.8, CYP4F3, MAMDC4, UNGP1, UBXN11, SLC2A4, DNAJC17, ERCC4, RHPN1, WDR55, KDM5A, DPP6, PAN3,
NEUROD1, IRF2BPL, ZNF8, NABP1, ARHGAP1, TTC36, WDR13, MAFF, MARCHF6, INTS11, C2CD3, NR2C2, BCLAF3, TPI1, PDE4C, SDC3, GRB2, CHTF8, SRSF6, IFIT3, MTCO3P12, MIEN1, CLMN, TRIM13, RNF150,
STARD10, BRD10, GET4, DPPA4, PSMD7, AC111200.2, AXL, CTC-479C5.12, TMEM234, PPP2R2A, RPS6KA6, PLCE1, ADAMTS4, PCDH9, ZNF626, GATA2, USP8, GABBR2, FBXO33, DGAT1, MRPL12, COQ6, INMT, PRRG3, LRRC69,
POLG, BAMBI, IL10RB, BORCS7, KIF6, RRN3P3, BRAP, MON1B, ANAPC5, AOC1, SEZ6L2, MYO10, RP11-217O12.1, XPNPEP3, ZNF791, DDX25, KLRK1, EFHD2, ZNF788P, RP11-497H16.7, CLPB, KCNJ2, GBP1P1, RP1-296G17.3, IMP4,
IFT80, ATAD3C, DGCR6, ZNF641, FOXH1, HNRNPL, LPAR4, NENF, STAG2, BROX, MAEL, CAMK2N1, SAG, TRAPPC5, NOL3, FAM78A, SPMIP5, NEK5, PRMT1, STAP2, NDUFV3, MYH3, BTN3A2, CICP27, BCDIN3D,
DGKZ, AMDHD2, TRIM41, LCMT2, TAF8, HADHA, KCNJ15, SYT14, FRG1CP, KBTBD6, FAM124A, PDCD7, PMM2, PARD6B, TNFSF13B, COL6A3, PHC3, NQO2, ATP5F1A, HERC2P3, NTNG1, MVP, MAGI2, HOOK3, GPM6A

Down-regulated or lower (250):
ABHD17A, ACADM, ACTG1, ACTR3, AIDA, AMFR, ANAPC11, ANKRD13A, AP1B1, AP2B1, APEX2, APPL1, ARF4, ARFGEF2, ARL6IP1, ATAD2, ATOX1, ATP2A1, ATP5F1B, ATP5F1E, ATP5MC3, BARD1, C14orf119, C17orf67, C1orf116,
C8orf82, CCNB1, CCNI, CCT5, CCT6A, CD63, CDC6, CEBPZ, CHCHD1, CLGN, CMTM7, CNPY2, CNTD1, COMT, COX5A, COXFA4, CREBL2, CSDE1, CSE1L, CTNNA1, CTNNBIP1, CTSH, CWC15, CYB5R3, CYP2R1,
DDOST, DDTL, DDX1, DDX54, DHFR, DHX32, DNTTIP2, DSN1, DSTN, EAPP, ECI1, EEA1, EIF1, EIF2AK1, EIF2S2, EIF2S2P4, EIF3F, EIF4A1, ELF3, EMG1, ENDOD1, ERP29, F11R, F8A3, FAM110A,
FAM149B1, FARSB, FDFT1, FH, FLNB, FOLH1, FTH1, FTO, FUNDC2, GALT, GARS1, GGNBP2, GNAS, GNPAT, GPHRA, GTF2H2C_2, GTF2H5, H3-3B, HADHB, HDAC2, HMOX2, HNRNPA1, HNRNPA2B1, HNRNPD, HNRNPK,
HSP90AB1, HSPA5, HSPA8, ITGB1, KB-1027C11.4, KHSRP, KIF2A, KTN1, LAD1, LAPTM4B, LIMA1, LITAF, LSMEM2, LTN1, MAN2B2, MIA3, MICOS10, MRPL17, MRPL20, MRPL51, MRPS16, MRPS27, MRPS30, MTCH2, MXD3,
NAA50, NAGA, NARS1, NCAPG, NDUFAF3, NEU1, NOL11, NOL7, NPEPPS, NPM1, NRDC, NREP, NSL1, NUTF2, ODC1, OXCT1, PABPC1, PARK7, PCLAF, PDCD2, PIPSL, PNPLA2, POLR2E, POMP, PPP1R10,
PRDX6, PRICKLE4, PRPF40A, PSAP, PSMA7, PSMC2, PSME4, PSMF1, PTDSS1, PTGES3, PTPMT1, PTPN11, PWP1, RAB18, RAB24, RABEPK, RAD51AP1, RER1, RETREG1, RFC3, RFC5, RHEB, RNASEH2C, RP11-54D18.4, RPL13A,
RPL22, RPL23A, RPL27A, RPL34, RPL36A, RPL36AL, RPL3P4, RPL41, RPL7, RPLP1, RPS15A, RPS17, RPS21, RPS28, RPS6, RRAGC, RWDD2B, SASS6, SCO1, SCOC, SERBP1, SERF2, SIAE, SIN3B, SKA2,
SLC37A4, SLC48A1, SLC4A7, SLC6A8, SLK, SMS, SSB, SSRP1, STAG3L4, STEAP2, SURF6, SYNC, SYNCRIP, SYNGR2, TARDBP, TAX1BP1, TCEAL8, TCP1, TERF2IP, THOP1, TJP1, TMA7, TMED2, TMEM11, TNPO3,
TOLLIP, TOMM22, TOMM7, TPD52, TPT1, TRIM45, TSC22D1, TUBA1C, TXNRD1, U2SURP, UBAC1, UBE2S, UGT2B15, UQCR10, UQCR11, UQCRC2, UQCRFS1, URI1, WWP1, XRCC5, YWHAQ, ZFP91, ZNF385C, ZNF654, ZNG1F

Gene set: Effects Cardiac Glycosides Lncap-Abl GSE35126 1
Study: GSE35126
